# CPC019 VCAP 24H-BRD-K60297835-10.0

Organism: Homo sapiens
Source: Enrichr library LINCS L1000 Chem Pert
Set type: genes differentially expressed after treatment with a drug or compound
Resource: https://clue.io/

Up-regulated or higher (99):
- RABL6 (RAB, member RAS oncogene family like 6)
- CRYGC (crystallin gamma C)
- CD81 (CD81 molecule)
- APOE (apolipoprotein E)
- C5 (complement C5)
- PKP3 (plakophilin 3)
- NFIL3 (nuclear factor, interleukin 3 regulated)
- SKIC2 (SKI2 subunit of superkiller complex)
- NRTN (neurturin)
- KAZN (kazrin, periplakin interacting protein)
- BCAT1 (branched chain amino acid transaminase 1)
- DACT1 (dishevelled binding antagonist of beta catenin 1)
- AP3S2 (adaptor related protein complex 3 subunit sigma 2)
- AGPAT3 (1-acylglycerol-3-phosphate O-acyltransferase 3)
- CDK10 (cyclin dependent kinase 10)
- GPER1 (G protein-coupled estrogen receptor 1)
- MAPKAPK5 (MAPK activated protein kinase 5)
- ANXA2P2 (annexin A2 pseudogene 2)
- CUL5 (cullin 5)
- AGPAT4 (1-acylglycerol-3-phosphate O-acyltransferase 4)
- ADAR (adenosine deaminase RNA specific)
- AKT3 (AKT serine/threonine kinase 3)
- ATP5ME (ATP synthase membrane subunit e)
- BABAM2 (BRISC and BRCA1 A complex member 2)
- BLNK (B cell linker)
- MNAT1 (MNAT1 component of CDK activating kinase)
- STK10 (serine/threonine kinase 10)
- CBLL1 (Cbl proto-oncogene like 1)
- RETREG2 (reticulophagy regulator family member 2)
- H2BC8 (H2B clustered histone 8)
- NPR2 (natriuretic peptide receptor 2)
- AKAP13 (A-kinase anchoring protein 13)
- PLS1 (plastin 1)
- BLOC1S1 (biogenesis of lysosomal organelles complex 1 subunit 1)
- CAPRIN1 (cell cycle associated protein 1)
- APIP (APAF1 interacting protein)
- CDH2 (cadherin 2)
- GNG5 (G protein subunit gamma 5)
- GFAP (glial fibrillary acidic protein)
- ADCY9 (adenylate cyclase 9)
- FGA (fibrinogen alpha chain)
- PPIL2 (peptidylprolyl isomerase like 2)
- DHRS2 (dehydrogenase/reductase 2)
- GAPDH (glyceraldehyde-3-phosphate dehydrogenase)
- ESYT1 (extended synaptotagmin 1)
- ENPP1 (ectonucleotide pyrophosphatase/phosphodiesterase 1)
- GOLGA2 (golgin A2)
- ASIC2 (acid sensing ion channel subunit 2)
- ECEL1 (endothelin converting enzyme like 1)
- MEST (mesoderm specific transcript)
- FUBP1 (far upstream element binding protein 1)
- AKT1 (AKT serine/threonine kinase 1)
- CACNA1I (calcium voltage-gated channel subunit alpha1 I)
- CCDC144A (coiled-coil domain containing 144A)
- AK2 (adenylate kinase 2)
- SPAG7 (sperm associated antigen 7)
- ALPG (alkaline phosphatase, germ cell)
- CGGBP1 (CGG triplet repeat binding protein 1)
- CAV1 (caveolin 1)
- APOB (apolipoprotein B)
- ASPN (asporin)
- CCL18 (C-C motif chemokine ligand 18)
- MLLT11 (MLLT11 transcription factor 7 cofactor)
- GPRASP3 (G protein-coupled receptor associated sorting protein family member 3)
- DLGAP2 (DLG associated protein 2)
- ANXA2P1 (annexin A2 pseudogene 1)
- ARTN (artemin)
- ETAA1 (ETAA1 activator of ATR kinase)
- GRIK1 (glutamate ionotropic receptor kainate type subunit 1)
- FFAR2 (free fatty acid receptor 2)
- SPAG1 (sperm associated antigen 1)
- CASP6 (caspase 6)
- BAX (BCL2 associated X, apoptosis regulator)
- IL17RC (interleukin 17 receptor C)
- ERG (ETS transcription factor ERG)
- DIO3 (iodothyronine deiodinase 3)
- IQGAP1 (IQ motif containing GTPase activating protein 1)
- ELL (elongation factor for RNA polymerase II)
- C2 (complement C2)
- CDC14B (cell division cycle 14B)
- BLK (BLK proto-oncogene, Src family tyrosine kinase)
- CASKIN2 (CASK interacting protein 2)
- CREB1 (cAMP responsive element binding protein 1)
- ADCYAP1 (adenylate cyclase activating polypeptide 1)
- CFH (complement factor H)
- CLN5 (CLN5 lysosomal BMP synthase)
- STX1A (syntaxin 1A)
- ENTREP3 (endosomal transmembrane epsin interactor 3)
- EIF1AX (eukaryotic translation initiation factor 1A X-linked)
- EHMT1 (euchromatic histone lysine methyltransferase 1)
- CLEC4A (C-type lectin domain family 4 member A)
- HESX1 (HESX homeobox 1)
- PUDP (pseudouridine 5'-phosphatase)
- TMCO1 (transmembrane and coiled-coil domains 1)
- CDKN2D (cyclin dependent kinase inhibitor 2D)
- CCNA2 (cyclin A2)
- CD55 (CD55 molecule (Cromer blood group))
- CASP10 (caspase 10)
- ANKRD12 (ankyrin repeat domain 12)

Down-regulated or lower (36):
- TGFBR2 (transforming growth factor beta receptor 2)
- UBE3B (ubiquitin protein ligase E3B)
- DNAJC9 (DnaJ heat shock protein family (Hsp40) member C9)
- MAGI1 (membrane associated guanylate kinase, WW and PDZ domain containing 1)
- HTR2C (5-hydroxytryptamine receptor 2C)
- DPP6 (dipeptidyl peptidase like 6)
- APOBEC1 (apolipoprotein B mRNA editing enzyme catalytic subunit 1)
- SMNDC1 (survival motor neuron domain containing 1)
- COX5B (cytochrome c oxidase subunit 5B)
- IL1B (interleukin 1 beta)
- CABIN1 (calcineurin binding protein 1)
- ALOX12 (arachidonate 12-lipoxygenase, 12S type)
- FOLH1 (folate hydrolase 1)
- CTTN (cortactin)
- IKBKE (inhibitor of nuclear factor kappa B kinase subunit epsilon)
- ATP2B2 (ATPase plasma membrane Ca2+ transporting 2)
- ITPK1 (inositol-tetrakisphosphate 1-kinase)
- ARL1 (ARF like GTPase 1)
- ARL6IP1 (ARL6 interacting reticulophagy regulator 1)
- CALU (calumenin)
- PSMG1 (proteasome assembly chaperone 1)
- HLA-DRA (major histocompatibility complex, class II, DR alpha)
- CNOT4 (CCR4-NOT transcription complex subunit 4)
- MBNL2 (muscleblind like splicing regulator 2)
- MOCS2 (molybdenum cofactor synthesis 2)
- H2AC6 (H2A clustered histone 6)
- ADGRE3 (adhesion G protein-coupled receptor E3)
- ATOX1 (antioxidant 1 copper chaperone)
- ALOX12B (arachidonate 12-lipoxygenase, 12R type)
- H2AC4 (H2A clustered histone 4)
- URI1 (URI1 prefoldin like chaperone)
- EED (embryonic ectoderm development)
- GUCY1A2 (guanylate cyclase 1 soluble subunit alpha 2)
- KIF18B (kinesin family member 18B)
- ASIC3 (acid sensing ion channel subunit 3)
- EIF4EBP1 (eukaryotic translation initiation factor 4E binding protein 1)
